Organism: Mus musculus
Source: Enrichr library TF-LOF Expression from GEO
Set type: genes differentially expressed after knockdown, knockout, mutation or overexpression of the named gene
Resource: http://www.ncbi.nlm.nih.gov/geo/

Up-regulated or higher (57):
- Klra4 (killer cell lectin-like receptor, subfamily A, member 4)
- Rnf32 (ring finger protein 32)
- CHR10:44572420-44573047
- CHR7:18457116-18504373
- Ttc8 (tetratricopeptide repeat domain 8)
- Ccdc12 (coiled-coil domain containing 12)
- Tlr13 (toll-like receptor 13)
- Cdk9 (cyclin dependent kinase 9)
- CHR7:66619866-66619944
- Rnf122 (ring finger protein 122)
- Ighg (Immunoglobulin heavy chain (gamma polypeptide))
- Csf2ra (colony stimulating factor 2 receptor, alpha, low-affinity (granulocyte-macrophage))
- CHR15:19385122-19386107
- CHR12:115644688-115644984
- Olfr908 (olfactory receptor 908)
- Mef2c (myocyte enhancer factor 2C)
- Ceacam1 (CEA cell adhesion molecule 1)
- AK142791
- Ighv1-72 (immunoglobulin heavy variable 1-72)
- Igkv4-55 (immunoglobulin kappa variable 4-55)
- Avpi1 (arginine vasopressin-induced 1)
- Cox5b (cytochrome c oxidase subunit 5B)
- Rps6kb2 (ribosomal protein S6 kinase B2)
- Retnlg (resistin like gamma)
- Tsen2 (tRNA splicing endonuclease subunit 2)
- Cenatac (centrosomal AT-AC splicing factor)
- Ttk (Ttk protein kinase)
- Polr2e (polymerase (RNA) II (DNA directed) polypeptide E)
- CHR10:124949587-124950048
- Actr6 (ARP6 actin-related protein 6)
- CHR12:116184164-116184454
- X69859
- CHR10:81471157-81471603
- Slco5a1 (solute carrier organic anion transporter family, member 5A1)
- CHR13:25674140-25675255
- Cbx4 (chromobox 4)
- Cxcl9 (C-X-C motif chemokine ligand 9)
- AK083183
- Emd (emerin)
- Aqp9 (aquaporin 9)
- Iglv1 (immunoglobulin lambda variable 1)
- Lix1 (limb and CNS expressed 1)
- CHR7:110161589-110162994
- Med10 (mediator complex subunit 10)
- Prb1b (proline-rich protein BstNI subfamily 1B)
- Or8k16 (olfactory receptor family 8 subfamily K member 16)
- Igh-VJ558 (immunoglobulin heavy chain (J558 family))
- Hmgb2 (high mobility group box 2)
- Rpl18 (ribosomal protein L18)
- Arsb (arylsulfatase B)
- Igk-V1 (immunoglobulin kappa chain variable 1 (V1))
- Ifitm10 (interferon induced transmembrane protein 10)
- Slc35d2 (solute carrier family 35, member D2)
- CHR7:66608653-66608731
- H2az1 (H2A.Z variant histone 1)
- Or5p66 (olfactory receptor family 5 subfamily P member 66)
- Wdr74 (WD repeat domain 74)

Down-regulated or lower (126):
CHR10:41905020-41905238, Or52n20, Znrf2, C2cd2, Aadat, CHRX:53204235-53204613, Cnksr3, CHR15:77532463-77533052, CHR12:8879996-8884265, Sall2, Nr1h4, CHR6:118436564-118438379, CHR14:63174690-63225492, Dmbx1, Cracdl, Ormdl3, CHR6:82192168-82192686, Lin28a, Vps53, Foxn3, Mybphl, Mycbpap, Cul7, Spata6l, Tmed1,
Cdon, CHR17:31570894-31571349, Cited1, Phaf1, Smoc1, Cyth3, Pus7, Epn2, Slc2a7, Kif2b, Osbpl9, LOC100036540, Or2o1, Il4i1b, Astn2, CHR13:114914556-114941800, Lztfl1, Zfhx3, Pianp, Ccr6, Cyp1a2, Pex5l, Gm9292, CHR2:136224801-136225433, Scn5a,
Ucn, Nkx6-3, Tada3, Mlph, Pip5k1a, Snrpf, Hapstr1, Lhx4, CHR8:38168380-38169057, Nefl, Eci3, Kynu, Spef2, CHR12:61627505-61629067, Scoc, Gdf5, CHR14:64607784-64608143, CHR15:8396099-8396307, CHR7:18771038-18771138, Igsf10, Thrsp, Vmac, Klhl3, Crtc1, Smurf2,
CHR15:73590985-73615347, Tcta, Col6a2, Mroh1, Anln, CHR11:102968963-102969049, CHR18:9495619-9496510, Ski, CHR1:57348269-57349188, CHR12:45303400-45304179, Pierce1, Draxin, Rbp7, CHR10:118265022-118265113, Cxcl14, Gkn1, Spaca4, Spmip10, Ect2l, DUSP13, Rbm25, Cd70, Ccdc68, Gzme, CHRX:8231753-8231950,
Kcna7, Zfp558, CHR15:78742396-78744090, Pabpn1l, Poglut2, CHR15:9576959-9577097, Cldn34b4, Tbc1d10a, Svep1, Ralyl, Itga3, CHR9:84543103-84543266, CHR4:63042392-63055050, CHR17:37250800-37251393, Prl2c5, Erg, Kcnh3, 1700001K19Rik, Gldc, CHR14:106492367-106493050, Tom1l2, Kcnj16, CHR7:6942001-6942675, Tgfbr3, CHR8:129570816-129571034,
Gm13884

Set: aire 21746930 treg cd8pos cd28low lof mouse gpl6246 gds4373
Study: GDS4373
